CRCGN013_HEPG2_24H:J19
Homo sapiens, Harmonizome dataset Carcinogenome Chemical Perturbation Carcinogenicity Signatures

CH-223191 21.0 um perturbation at 24 h in HEPG2 (Carcinogenome)

Set type: small molecule perturbation
Association: gene-small molecule perturbation associations by differential expression of gene following small molecule perturbation
Measurement: gene expression by L1000 assay

Increased expression (70):
LCN2, C2CD2, CXCL2, HERC6, ABCC5, CDC45, SSBP2, TRIB3, HLA-DRA, INPP1, PRKCH, MOK, CLPX, STXBP1, CNPY3, FCHO1, MAMLD1, CTSL, GSTZ1, MLLT11, SNAP25, SMARCD2, CBR3, UBQLN2, NR3C1,
PLS1, BZW2, HDGFL3, ADRB2, EIF4EBP1, ST3GAL5, HLA-DMA, PCK2, TAC4, LRP10, VAT1, TBP, IKZF1, FBXO7, CCL2, MTHFD2, STK10, GFOD1, ECD, P4HTM, HLF, MED15, SQSTM1, IER3, RBPMS,
CEBPD, RBM15B, IDE, TRAK2, MTR, E2F2, PEX11A, BRAF, DMTN, TRIB1, PGAP6, TXNRD1, LOC128125814, APOC1, STXBP2, MX1, BAG2, TSC22D1, NPY, PRAF2

Decreased expression (92):
- PCNA (proliferating cell nuclear antigen)
- ST6GALNAC2 (ST6 N-acetylgalactosaminide alpha-2,6-sialyltransferase 2)
- CCNB1 (cyclin B1)
- FHL2 (four and a half LIM domains 2)
- AURKB (aurora kinase B)
- NGRN (neugrin, neurite outgrowth associated)
- HAT1 (histone acetyltransferase 1)
- SUPV3L1 (Suv3 like RNA helicase)
- TOP2A (DNA topoisomerase II alpha)
- MELK (maternal embryonic leucine zipper kinase)
- TLCD3A (TLC domain containing 3A)
- PPP2R5E (protein phosphatase 2 regulatory subunit B'epsilon)
- KDM3A (lysine demethylase 3A)
- PLEKHJ1 (pleckstrin homology domain containing J1)
- OXA1L (OXA1L mitochondrial inner membrane insertase)
- STMN1 (stathmin 1)
- BUB1B (BUB1 mitotic checkpoint serine/threonine kinase B)
- MYBL2 (MYB proto-oncogene like 2)
- CHEK1 (checkpoint kinase 1)
- RFC2 (replication factor C subunit 2)
- YTHDF1 (YTH N6-methyladenosine RNA binding protein F1)
- SUV39H1 (SUV39H1 histone lysine methyltransferase)
- PDLIM1 (PDZ and LIM domain 1)
- NUP85 (nucleoporin 85)
- CNDP2 (carnosine dipeptidase 2)
- SESN1 (sestrin 1)
- TBC1D10C (TBC1 domain family member 10C)
- TCTN1 (tectonic family member 1)
- BIRC5 (baculoviral IAP repeat containing 5)
- PSRC1 (proline and serine rich coiled-coil 1)
- CCNA2 (cyclin A2)
- PLK1 (polo like kinase 1)
- NFIL3 (nuclear factor, interleukin 3 regulated)
- TEX10 (testis expressed 10)
- DHRS7 (dehydrogenase/reductase 7)
- ZNF274 (zinc finger protein 274)
- FBXL12 (F-box and leucine rich repeat protein 12)
- PIH1D1 (PIH1 domain containing 1)
- PGAM4 (phosphoglycerate mutase family member 4)
- COA7 (cytochrome c oxidase assembly factor 7)
- COG4 (component of oligomeric golgi complex 4)
- POLR1A (RNA polymerase I subunit A)
- SLC25A14 (solute carrier family 25 member 14)
- TXNDC9 (thioredoxin domain containing 9)
- PDSS1 (decaprenyl diphosphate synthase subunit 1)
- CDC20 (cell division cycle 20)
- CRABP1 (cellular retinoic acid binding protein 1)
- ITGAE (integrin subunit alpha E)
- SPAG4 (sperm associated antigen 4)
- CKAP2 (cytoskeleton associated protein 2)
- TRMT61B (tRNA methyltransferase 61B)
- KIF11 (kinesin family member 11)
- CLDN6 (claudin 6)
- RPUSD2 (RNA pseudouridine synthase domain containing 2)
- STARD7 (StAR related lipid transfer domain containing 7)
- RBM15 (RNA binding motif protein 15)
- HMG20B (high mobility group 20B)
- KDM1A (lysine demethylase 1A)
- PIMREG (PICALM interacting mitotic regulator)
- VDAC1 (voltage dependent anion channel 1)
- LSM6 (LSM6 homolog, U6 small nuclear RNA and mRNA degradation associated)
- TRAPPC8 (trafficking protein particle complex subunit 8)
- LBR (lamin B receptor)
- CDK1 (cyclin dependent kinase 1)
- POLE2 (DNA polymerase epsilon 2, accessory subunit)
- SMPD4 (sphingomyelin phosphodiesterase 4)
- TMEM109 (transmembrane protein 109)
- ZC3H4 (zinc finger CCCH-type containing 4)
- IL32 (interleukin 32)
- COPS7A (COP9 signalosome subunit 7A)
- RGS2 (regulator of G protein signaling 2)
- NFKBIA (NFKB inhibitor alpha)
- NR2F6 (nuclear receptor subfamily 2 group F member 6)
- POLR1G (RNA polymerase I subunit G)
- C5 (complement C5)
- TRIM31 (tripartite motif containing 31)
- CASP3 (caspase 3)
- INCENP (inner centromere protein)
- MUC6 (mucin 6, oligomeric mucus/gel-forming (gene/pseudogene))
- TLR4 (toll like receptor 4)
- CDH12 (cadherin 12)
- ZDHHC6 (zDHHC palmitoyltransferase 6)
- UBE2C (ubiquitin conjugating enzyme E2 C)
- ALDH7A1 (aldehyde dehydrogenase 7 family member A1)
- ERCC6L (ERCC excision repair 6 like DNA helicase)
- INTS3 (integrator complex subunit 3)
- GLB1L2 (galactosidase beta 1 like 2)
- ZMIZ1 (zinc finger MIZ-type containing 1)
- MCM6 (minichromosome maintenance complex component 6)
- BORA (BORA aurora kinase A activator)
- DIO3 (iodothyronine deiodinase 3)
- TOPBP1 (DNA topoisomerase II binding protein 1)
